LJP006 HME1 3H-fostamatinib-3.33
Homo sapiens, Enrichr library LINCS L1000 Chem Pert

Set type: genes differentially expressed after treatment with a drug or compound
Resource: https://clue.io/

Up-regulated or higher (68):
ABCB6, ABCC5, ABHD4, ADA2, ARHGEF2, ATF3, CADM1, CD200, CD24, CD74, CHL1, CPVL, CRIP1, CYBA, DAPK1, DNAJB2, DUSP6, EGR1, EMX2, ESR1, FLRT2, FOSB, FRZB, FUCA1, GDF15,
H1-10, H2AZ2, HES1, HLA-DPA1, HLA-DRA, HLA-DRB1, HOXB7, HOXC10, ID1, ID4, IGFBP2, JCHAIN, KRT19, LCN2, LOC100505650, LPAR6, LUM, LYZ, MDFIC, NEAT1, NR2F2, NRCAM, PAX8, PLEKHA5, PNKP,
PTPRC, QPRT, RAC2, RGS1, RGS2, SCAND1, SLC1A4, SST, TACSTD2, TFPI2, TPD52L1, TSC22D3, TSPAN1, TSPAN8, TXNIP, UCP2, VLDLR, WFDC1

Down-regulated or lower (71):
ACSL1, ADARB1, ADRB2, ALB, ALOX5AP, ANOS1, ANPEP, APOB, AUTS2, BCL2A1, CAMK2N1, CCL5, CCNE2, CDC42EP3, CH25H, CKB, COL5A2, CRABP1, CYB5A, DCT, DEGS1, DNAJA1, DPYSL2, DSG1, EFNB2,
ENOPH1, ETS1, FABP1, FABP4, FERMT2, FOXF2, GREM1, HBEGF, HLX, HOPX, HSPA8, HSPH1, ICAM1, IL1B, IL7R, JAG1, JMJD6, LAP3, MME, MYBL1, NAMPT, NEDD4L, NETO2, NKG7, NOP56,
NR4A3, PCK1, PDGFA, PHLDA2, PPP2R3C, PRF1, PTGS2, PTX3, SCGB2A2, SERPINA1, SLC30A1, SLC39A14, SLC6A14, SPINK1, SQOR, STC1, TACC2, TCFL5, TCL1A, UGDH, XPNPEP1
